PAX2 SIRNA REP HUMAN GSE59781 RNASEQ DOWN
Homo sapiens, ChEA3 benchmark signatures

Content: genes that go down after a single transcription factor is knocked out, knocked down or overexpressed (GEO study)

Genes (365):
DST, EEF1G, WDR91, UGGT1, SNRNP200, PTPRS, G3BP1, LINC00598, ATN1, UBQLN1, MED13L, LIMCH1, RPL18A, RB1, PFKP, SRRM2, H2AZ2, BIRC6, LY6E, ATP6V0C, ABCE1, TTYH3, CD24, ARL6IP1, UBE2S,
DHX9, PLBD2, TACC1, RPS19, FBN1, RPS5, PTPN1, CALM2, RPS15, RPL35, MT-ND3, P3H2, NUP214, RRM2, DEK, FURIN, NAV1, IGFN1, EGFR, PGK1, PBX1, RANBP2, SEPTIN11, UBAP2L, NPTX1,
MKI67, COL1A1, NOTCH2, RHOB, MT-CO3, SNRPB, HNF1A-AS1, TOP2A, POLR2A, ZSWIM8, FUBP1, HIF1A, RPL27, RPL15, BSG, SLC6A4, CDKN1C, ARHGEF12, BPNT2, TNPO1, AHNAK, RPS4X, CDKN2A, PABPC1, LMCD1,
MDN1, KRT17, MT-ND1, ITM2B, COPA, MED13, FARP1, KIF5B, QSER1, NF1, LDHA, LIMS1, MTRNR2L12, NFAT5, ZFYVE16, AP2B1, PRPF40A, TSPAN14, RNF213, CRIM1, OAZ1, COL6A1, TRRAP, CGGBP1, ATP2A2,
UHMK1, MCM4, DPYSL3, FUS, KMT2D, SMARCA5, FLNA, KCNJ15, SSR3, AHCTF1, PYGB, FKBP10, SON, PRPF8, U2SURP, BMPR2, RPL37, H3-3A, ATP1A1, MIB1, DICER1, UBA52, ADGRG6, HUWE1, CTSD,
KRT5, RPL28, BICC1, ITGA1, NUDT21, TMED7, TMEM14C, WNT5A, SLC25A36, ALDOA, ACLY, TMOD3, NARS1, MXRA5, PLXNA3, HSPG2, KPNA2, PPP1CA, PLK1, ITGAV, SFT2D2, G6PD, HECTD1, SUB1, RNASEK,
SEC31A, FLNC, CCNA2, RPL41, IGF2R, ALCAM, CAPRIN1, SMC4, EFEMP1, TUBB4B, SMCHD1, CLINT1, RPS2, MRC2, NID1, TNRC6A, PCBP1, PRKAR1A, GNS, SF3B1, NDST1, VCAN, SPTBN1, CKB, PFN1,
ITPR3, PRRC2B, CDKN1A, TMEM245, TRAM1, SORT1, PTBP1, PLOD1, NOMO2, AGRN, CBFB, RAB10, HNRNPF, S100A6, PDE4D, TIMP2, TNRC18, ERGIC1, HOMER2, CBX5, CAPNS1, CTNNB1, TNPO2, AP2M1, HNRNPA1,
LRP10, NUP188, PLOD2, XPO1, SCARB2, HYOU1, DYNC1H1, GAPDH, DDB1, PLXNB2, CHD4, HNRNPA0, RPLP0, PDS5A, CD74, SUPT16H, SLC25A5, GTF3C1, ARID1A, QSOX1, TGFBR1, TEAD1, ID3, BLTP2, EEF2,
CELSR2, PTP4A1, MET, BAG6, RPL38, PKD1, MT-CYB, CYBA, PRRC2A, URB1, MYO1E, RPL18, HELZ, HSPH1, ARHGDIA, SLC16A3, WNK1, MCTP2, CXCL5, PGAM4, HCFC1, PHIP, RPL14, NCOR2, ANKRD17,
WWC2, IL6ST, SEC61A1, S100A9, MAVS, IQGAP1, FBN2, EIF3C, ACTN4, SETD5, CAPZB, SLC26A2, RPS14, CHCHD2, RACK1, ATP11A, TJP1, FAT1, EIF2S3, CKAP5, CLTC, HERC2, SCRN1, ACTG1, PLEC,
PTPN14, TUBB3, LARP1, TNS1, RPL36, RPLP1, MT-ND2, DDOST, SYNE2, RPL3, TLN1, MTOR, PTK7, CRISPLD2, SMAD5, CXXC5, WDR82P1, MACF1, UBA6, RPLP2, KRT6A, USP9X, NDUFS1, PLXND1, SLC25A6,
UBR4, CREB3L2, CCNI, DDIT4, LAMA5, LTBP4, ADAR, RPL29, PXDN, KIF20A, IPO5, FLNB, PJA2, MT-ND4L, MLF2, MOB1A, H3-3B, PDPR, KIRREL1, RGPD5, LDHB, CST3, RPL13A, TUBB2A, MT-ND4,
RPL26, UTRN, PRRC2C, WDFY3, AFAP1, LMNB2, RDX, COX4I1, ATAD2, DDX39B, UBR5, BNIP3, PRKDC, TRIO, YWHAQ, HLA-A, NRP1, TPI1, SEC24A, RPS21, ANKHD1, EIF3L, RPS11, GALNT2, FGFR1,
VPS13A, FSTL1, RPS27, BRWD1, HSP90AB1, ATP13A3, MTRNR2L8, EIF4EBP2, SMG1, IPO7, CNOT1, RNASET2, TGFBI, VCL, COL12A1
